# Niclosamide (olamine)_NCI-H23

Organism: Homo sapiens
Source: Harmonizome dataset Tahoe Therapeutics Tahoe 100M Perturbation Atlas
Set type: drug perturbation
Association: gene-drug perturbation associations by differential expression of gene following drug perturbation
Measurement: gene expression by RNA-seq

Niclosamide (olamine) perturbation in NCI-H23 cell line (Tahoe Therapeutics)

Increased expression (100):
MCL1, IMMP2L, THSD4, HNRNPA2B1, EEF2, RAD51B, ITPR2, PPP6R3, ERC1, IGF1R, TAS2R14, VCL, KCNMA1, MTHFD1L, AEBP2, USP34, HERC4, ZFAND3, PDLIM5, ITGB1, EIF4G3, EXOC4, TRIO, INTS6, NABP1,
OSMR, MACF1, ZSWIM6, AGAP1, AFF3, FMNL2, NF1, PRH1, SHANK2, RIMS2, HMGA2, YAP1, TRIP12, LRPPRC, KPNA4, ATXN1, EXT1, FBXO11, EEF1A1, ASAP1, NPM1, GRAMD1B, AHNAK, WNT2B, WWOX,
DOCK5, PDE4D, DSCAM, PRKDC, MYH9, MDGA2, HIVEP2, SEMA3C, FNDC3B, PRKCE, PTK2, NHS, RABGAP1L, DENND1A, MCTP1, PHF3, CDK17, SFPQ, NIPBL, LARP4B, WNK1, NFAT5, EGR1, ZBTB20, PTPN12,
NEK10, TIAM1, SMYD3, SUPT3H, SIPA1L1, RYR3, PLEC, WWTR1, PDE10A, LPP, SLC38A2, CSDE1, H1-0, RYK, HOMER1, BICD1, PRELID2, CNOT1, CNOT4, VPS13B, ELL2, STAU1, STAT1, DNAH14, GNB1

Decreased expression (100):
GAPDH TMSB10 VIM PTMA MT2A RPL35A ERO1A HSP90B1 FTL RPLP1 RPS8 KTN1 SLC2A3 RPS19 RPS3 PABPC1 TPI1 AKAP9 RPS27 PFN1 RPL8 RPL37 RPLP2 HSPA5 RPL36
RPL37A RPS6 ENO1 EIF5B ATP5F1B PPDPF YBX1 TXNRD1 LDHB PDIA3 MYL12B WSB1 RPL26 RPS21 RPL34 RPL31 LMAN1 RPL23 PKM P4HB AKAP12 HLA-B GOLGA4 YBX3 RPS29
CDK2AP2 CCT4 KDM2A TPT1 RPL5 GSTP1 IKBIP PTMS ACBD3 RPS12 LUC7L3 KPNB1 POTEF RPS15 RPL12 LOC102724023 SRP54 FAM13A RPL32 S100A11 S100A6 RPS14 TMEM165 ZFP36L1 ATP5F1E
DEK B2M NPEPPS RPL38 MT1X PPIG HMGA1 NOP58 RPL9 RPS27A WDR45B PRKRIP1 CHD1L MARCKS HIBADH RAB6A PSMA7 SRSF11 RPS10 RPL36A RPL30 SEC61G PREPL VDAC1 ZNF292
